Gene set: CRCGN015_MCF10A.TP53.M_24H:L01
Species: Homo sapiens
Database: Harmonizome dataset Carcinogenome Chemical Perturbation Carcinogenicity Signatures
Description: aflatoxin-b1 96.31 um perturbation at 24 h in MCF10A.TP53.M (Carcinogenome)
Set type: small molecule perturbation
Association: gene-small molecule perturbation associations by differential expression of gene following small molecule perturbation
Measurement: gene expression by L1000 assay

Increased expression (86):
RBKS, GLOD4, TICAM1, HBB, HBA1, SPAG4, PTGS2, PPARG, OXSR1, CAPN1, DENND2D, RGS2, ATG2A, INTS3, EAPP, STXBP1, C2CD2, TCEA2, PLA2G15, LRFN4, HERC6, SUV39H1, DDX60, GADD45B, SRP54,
CCDC68, CXCR4, HERC5, GNB5, COQ10B, SPTSSA, GADD45G, GRPEL1, CEMIP2, STX4, PRR15L, AMDHD2, SMPD4, MUC1, TMEM134, SUPT16H, CAMTA2, XK, NLRP2B, SKIC2, CDKN2AIP, DNAJB2, CHIC2, MRPL49, CCS,
ALAS1, NDUFV1, CDPF1, PNPO, GTPBP8, NDEL1, COX8A, MAK16, ENPP4, CNOT7, DDB1, PEX13, HSD17B10, MSL2, CCNE1, ORMDL2, ALG8, WDR83OS, PSMB5, TMEM11, DDTL, STAT5A, PPP1R14B, RPS6KB2, UBE2V2,
SPATA20, IFIT1, ZNHIT3, AARSD1, HMGXB4, ABHD4, STAP2, TDRD7, DFFA, MYH9, BBS1

Decreased expression (83):
- KIF14 (kinesin family member 14)
- NSDHL (NAD(P) dependent 3-beta-hydroxysteroid dehydrogenase NSDHL)
- PSRC1 (proline and serine rich coiled-coil 1)
- CCNB2 (cyclin B2)
- KRT14 (keratin 14)
- HSPA8 (heat shock protein family A (Hsp70) member 8)
- KIF20A (kinesin family member 20A)
- PLK1 (polo like kinase 1)
- PTK2 (protein tyrosine kinase 2)
- CETN2 (centrin 2)
- TSPAN4 (tetraspanin 4)
- NUSAP1 (nucleolar and spindle associated protein 1)
- ANKRD10 (ankyrin repeat domain 10)
- COG7 (component of oligomeric golgi complex 7)
- ASPM (assembly factor for spindle microtubules)
- ANXA2 (annexin A2)
- ZMIZ1 (zinc finger MIZ-type containing 1)
- MSRA (methionine sulfoxide reductase A)
- ASCC3 (activating signal cointegrator 1 complex subunit 3)
- TIMP1 (TIMP metallopeptidase inhibitor 1)
- MSMO1 (methylsterol monooxygenase 1)
- PSIP1 (PC4 and SRSF1 interacting protein 1)
- ADH5 (alcohol dehydrogenase 5 (class III), chi polypeptide)
- EOGT (EGF domain specific O-linked N-acetylglucosamine transferase)
- GRB10 (growth factor receptor bound protein 10)
- PHGDH (phosphoglycerate dehydrogenase)
- CNDP2 (carnosine dipeptidase 2)
- CDCA3 (cell division cycle associated 3)
- HOXA5 (homeobox A5)
- LBR (lamin B receptor)
- KDM3A (lysine demethylase 3A)
- COG2 (component of oligomeric golgi complex 2)
- EPHB2 (EPH receptor B2)
- ISOC2 (isochorismatase domain containing 2)
- DERA (deoxyribose-phosphate aldolase)
- DDIT4 (DNA damage inducible transcript 4)
- FN1 (fibronectin 1)
- ANO10 (anoctamin 10)
- IGFBP7 (insulin like growth factor binding protein 7)
- SNCAIP (synuclein alpha interacting protein)
- KRT5 (keratin 5)
- CEP85 (centrosomal protein 85)
- FLT4 (fms related receptor tyrosine kinase 4)
- ARAP3 (ArfGAP with RhoGAP domain, ankyrin repeat and PH domain 3)
- EYA2 (EYA transcriptional coactivator and phosphatase 2)
- NCAPD2 (non-SMC condensin I complex subunit D2)
- CBR3 (carbonyl reductase 3)
- ZSCAN5A (zinc finger and SCAN domain containing 5A)
- NTAQ1 (N-terminal glutamine amidase 1)
- UBL4A (ubiquitin like 4A)
- MKI67 (marker of proliferation Ki-67)
- LPGAT1 (lysophosphatidylglycerol acyltransferase 1)
- GHR (growth hormone receptor)
- KIF11 (kinesin family member 11)
- MMP7 (matrix metallopeptidase 7)
- ADAMTS3 (ADAM metallopeptidase with thrombospondin type 1 motif 3)
- IDH1 (isocitrate dehydrogenase (NADP(+)) 1)
- ZNF185 (zinc finger protein 185 with LIM domain)
- CHODL (chondrolectin)
- CAPN2 (calpain 2)
- DNM1 (dynamin 1)
- COL4A1 (collagen type IV alpha 1 chain)
- SMIM10L1 (small integral membrane protein 10 like 1)
- LGR5 (leucine rich repeat containing G protein-coupled receptor 5)
- SERPINA1 (serpin family A member 1)
- ENTPD7 (ectonucleoside triphosphate diphosphohydrolase 7)
- CENPE (centromere protein E)
- IL1RAP (interleukin 1 receptor accessory protein)
- ATAD2 (ATPase family AAA domain containing 2)
- SCARB1 (scavenger receptor class B member 1)
- PHC2 (polyhomeotic homolog 2)
- KIF23 (kinesin family member 23)
- BZW2 (basic leucine zipper and W2 domains 2)
- COL9A1 (collagen type IX alpha 1 chain)
- LMAN1L (lectin, mannose binding 1 like)
- COL7A1 (collagen type VII alpha 1 chain)
- NKRF (NFKB repressing factor)
- ASAP1 (ArfGAP with SH3 domain, ankyrin repeat and PH domain 1)
- TRAPPC3 (trafficking protein particle complex subunit 3)
- ACP3 (acid phosphatase 3)
- SLC1A5 (solute carrier family 1 member 5)
- CLEC1A (C-type lectin domain family 1 member A)
- OXCT1 (3-oxoacid CoA-transferase 1)
